Diammonium Glycyrrhizinate_A498
Homo sapiens, Harmonizome dataset Tahoe Therapeutics Tahoe 100M Perturbation Atlas

Diammonium Glycyrrhizinate perturbation in A498 cell line (Tahoe Therapeutics)

Set type: drug perturbation
Association: gene-drug perturbation associations by differential expression of gene following drug perturbation
Measurement: gene expression by RNA-seq

Increased expression (100):
- FRMD4A (FERM domain containing 4A)
- TMSB10 (thymosin beta 10)
- GPC6 (glypican 6)
- B2M (beta-2-microglobulin)
- RPL23 (ribosomal protein L23)
- FTL (ferritin light chain)
- MT2A (metallothionein 2A)
- RPS4X (ribosomal protein S4 X-linked)
- RPL26 (ribosomal protein L26)
- EXT1 (exostosin glycosyltransferase 1)
- RPL12 (ribosomal protein L12)
- NDRG1 (N-myc downstream regulated 1)
- RPS19 (ribosomal protein S19)
- SERPINE1 (serpin family E member 1)
- KCNMA1 (potassium calcium-activated channel subfamily M alpha 1)
- RRBP1 (ribosome binding protein 1)
- TRIO (trio Rho guanine nucleotide exchange factor)
- LAPTM4A (lysosomal protein transmembrane 4 alpha)
- SOD2 (superoxide dismutase 2)
- RPS17 (ribosomal protein S17)
- NAV2 (neuron navigator 2)
- RACK1 (receptor for activated C kinase 1)
- RPL37 (ribosomal protein L37)
- ZFP36L1 (ZFP36 like 1 zinc finger CCCH-type)
- MKNK2 (MAPK interacting serine/threonine kinase 2)
- TTC3 (tetratricopeptide repeat domain 3)
- PDE4D (phosphodiesterase 4D)
- RPL11 (ribosomal protein L11)
- RPL30 (ribosomal protein L30)
- ZSWIM6 (zinc finger SWIM-type containing 6)
- CCL2 (C-C motif chemokine ligand 2)
- IRS2 (insulin receptor substrate 2)
- RPL37A (ribosomal protein L37a)
- RPL3 (ribosomal protein L3)
- RPS3 (ribosomal protein S3)
- RNF213 (ring finger protein 213)
- HLA-A (major histocompatibility complex, class I, A)
- ZBTB20 (zinc finger and BTB domain containing 20)
- TPI1 (triosephosphate isomerase 1)
- ZCCHC7 (zinc finger CCHC-type containing 7)
- FNDC3B (fibronectin type III domain containing 3B)
- RPL18 (ribosomal protein L18)
- RPL35 (ribosomal protein L35)
- IFITM3 (interferon induced transmembrane protein 3)
- CD63 (CD63 molecule)
- RPS12 (ribosomal protein S12)
- HSP90AA1 (heat shock protein 90 alpha family class A member 1)
- IMMP2L (inner mitochondrial membrane peptidase subunit 2)
- SCD (stearoyl-CoA desaturase)
- CP (ceruloplasmin)
- AKAP9 (A-kinase anchoring protein 9)
- SON (SON DNA and RNA binding protein)
- ELOVL5 (ELOVL fatty acid elongase 5)
- SLC5A3 (solute carrier family 5 member 3)
- COL4A2 (collagen type IV alpha 2 chain)
- RPL19 (ribosomal protein L19)
- RAB2A (RAB2A, member RAS oncogene family)
- RPL36 (ribosomal protein L36)
- P3H2 (prolyl 3-hydroxylase 2)
- SPDYA (speedy/RINGO cell cycle regulator family member A)
- RPL31 (ribosomal protein L31)
- ARIH1 (ariadne RBR E3 ubiquitin protein ligase 1)
- HM13 (histocompatibility minor 13)
- RPL34 (ribosomal protein L34)
- CBX3 (chromobox 3)
- TFPI2 (tissue factor pathway inhibitor 2)
- RPL27 (ribosomal protein L27)
- LPP (LIM domain containing preferred translocation partner in lipoma)
- S100A11 (S100 calcium binding protein A11)
- ESYT2 (extended synaptotagmin 2)
- CYBA (cytochrome b-245 alpha chain)
- HLA-C (major histocompatibility complex, class I, C)
- TPT1 (tumor protein, translationally-controlled 1)
- LOC112694756 (uncharaterized LOC112694756)
- RPL9 (ribosomal protein L9)
- CRY1 (cryptochrome circadian regulator 1)
- EFNA5 (ephrin A5)
- PFN1 (profilin 1)
- RPS5 (ribosomal protein S5)
- DDX5 (DEAD-box helicase 5)
- GNAI3 (G protein subunit alpha i3)
- KIRREL3 (kirre like nephrin family adhesion molecule 3)
- SERF2 (small EDRK-rich factor 2)
- COG5 (component of oligomeric golgi complex 5)
- RND3 (Rho family GTPase 3)
- CSDE1 (cold shock domain containing E1)
- HDLBP (high density lipoprotein binding protein)
- KYNU (kynureninase)
- CALU (calumenin)
- RPS15A (ribosomal protein S15a)
- EGFR (epidermal growth factor receptor)
- RABGEF1 (RAB guanine nucleotide exchange factor 1)
- UQCRB (ubiquinol-cytochrome c reductase binding protein)
- MRPS6 (mitochondrial ribosomal protein S6)
- SLC4A4 (solute carrier family 4 member 4)
- ARPC1B (actin related protein 2/3 complex subunit 1B)
- RNASET2 (ribonuclease T2)
- EHBP1 (EH domain binding protein 1)
- HIVEP2 (HIVEP zinc finger 2)
- EEF2 (eukaryotic translation elongation factor 2)

Decreased expression (100):
- IGFBP3 (insulin like growth factor binding protein 3)
- ASPH (aspartate beta-hydroxylase)
- POTEF (POTE ankyrin domain family member F)
- PABPC1 (poly(A) binding protein cytoplasmic 1)
- TPM4 (tropomyosin 4)
- TXNRD1 (thioredoxin reductase 1)
- PDIA3 (protein disulfide isomerase family A member 3)
- CENPF (centromere protein F)
- RTN4 (reticulon 4)
- TOP2A (DNA topoisomerase II alpha)
- NAMPT (nicotinamide phosphoribosyltransferase)
- GAPDH (glyceraldehyde-3-phosphate dehydrogenase)
- EPS8 (EGFR pathway substrate 8, signaling adaptor)
- WAC (WW domain containing adaptor with coiled-coil)
- ANLN (anillin, actin binding protein)
- ABCA1 (ATP binding cassette subfamily A member 1)
- MSN (moesin)
- KTN1 (kinectin 1)
- UBE2H (ubiquitin conjugating enzyme E2 H)
- RBM39 (RNA binding motif protein 39)
- RHEB (Ras homolog, mTORC1 binding)
- DIAPH3 (diaphanous related formin 3)
- ASPM (assembly factor for spindle microtubules)
- PRKDC (protein kinase, DNA-activated, catalytic subunit)
- RPS6 (ribosomal protein S6)
- KPNB1 (karyopherin subunit beta 1)
- AP2B1 (adaptor related protein complex 2 subunit beta 1)
- DHX9 (DExH-box helicase 9)
- KMT2E (lysine methyltransferase 2E (inactive))
- RRM2 (ribonucleotide reductase regulatory subunit M2)
- NRP2 (neuropilin 2)
- TPR (translocated promoter region, nuclear basket protein)
- CSF1 (colony stimulating factor 1)
- GCLM (glutamate-cysteine ligase modifier subunit)
- ITGAV (integrin subunit alpha V)
- MKI67 (marker of proliferation Ki-67)
- EPB41L2 (erythrocyte membrane protein band 4.1 like 2)
- CXCL3 (C-X-C motif chemokine ligand 3)
- BAZ1B (bromodomain adjacent to zinc finger domain 1B)
- HSP90B1 (heat shock protein 90 beta family member 1)
- IPO7 (importin 7)
- ADAM9 (ADAM metallopeptidase domain 9)
- GPAT3 (glycerol-3-phosphate acyltransferase 3)
- VCAM1 (vascular cell adhesion molecule 1)
- PTBP3 (polypyrimidine tract binding protein 3)
- CREB3L2 (cAMP responsive element binding protein 3 like 2)
- STAT3 (signal transducer and activator of transcription 3)
- NIBAN1 (niban apoptosis regulator 1)
- SMC4 (structural maintenance of chromosomes 4)
- CHCHD2 (coiled-coil-helix-coiled-coil-helix domain containing 2)
- QKI (QKI, KH domain containing RNA binding)
- UBR5 (ubiquitin protein ligase E3 component n-recognin 5)
- PPIB (peptidylprolyl isomerase B)
- TUBA1B (tubulin alpha 1b)
- MYH9 (myosin heavy chain 9)
- LRRFIP2 (LRR binding FLII interacting protein 2)
- SQSTM1 (sequestosome 1)
- RPL38 (ribosomal protein L38)
- ACTR2 (actin related protein 2)
- AGFG1 (ArfGAP with FG repeats 1)
- HSPA9 (heat shock protein family A (Hsp70) member 9)
- ANKRD11 (ankyrin repeat domain 11)
- ALDH1A1 (aldehyde dehydrogenase 1 family member A1)
- KCTD9 (potassium channel tetramerization domain containing 9)
- ANXA5 (annexin A5)
- LRRFIP1 (LRR binding FLII interacting protein 1)
- RPS2 (ribosomal protein S2)
- PDIA6 (protein disulfide isomerase family A member 6)
- WTAP (WT1 associated protein)
- CTNNAL1 (catenin alpha like 1)
- NPEPPS (aminopeptidase puromycin sensitive)
- HSPD1 (heat shock protein family D (Hsp60) member 1)
- RAB10 (RAB10, member RAS oncogene family)
- SETD5 (SET domain containing 5)
- CAPZA1 (capping actin protein of muscle Z-line subunit alpha 1)
- SRPK2 (SRSF protein kinase 2)
- NCAPG2 (non-SMC condensin II complex subunit G2)
- CANX (calnexin)
- HMGB1 (high mobility group box 1)
- ASH1L (ASH1 like histone lysine methyltransferase)
- IFIT3 (interferon induced protein with tetratricopeptide repeats 3)
- SET (SET nuclear proto-oncogene)
- SCAF11 (SR-related CTD associated factor 11)
- SEPTIN7 (septin 7)
- IBTK (inhibitor of Bruton tyrosine kinase)
- MATR3 (matrin 3)
- NRIP1 (nuclear receptor interacting protein 1)
- CAND1 (cullin associated and neddylation dissociated 1)
- RICTOR (RPTOR independent companion of MTOR complex 2)
- PKM (pyruvate kinase M1/2)
- NFAT5 (nuclear factor of activated T cells 5)
- UBE2G1 (ubiquitin conjugating enzyme E2 G1)
- ELF3 (E74 like ETS transcription factor 3)
- CXXC1 (CXXC finger protein 1)
- CYB5R3 (cytochrome b5 reductase 3)
- COPA (coat protein complex I subunit alpha)
- B4GALT5 (beta-1,4-galactosyltransferase 5)
- SMG7 (SMG7 nonsense mediated mRNA decay factor)
- P4HB (prolyl 4-hydroxylase subunit beta)
- PSMD14 (proteasome 26S subunit, non-ATPase 14)
